Gene list: GSE178255_2_v_4_tlr4_mouse
Species: Mus musculus (genes given as human orthologs)
Database: Harmonizome dataset RummaGEO Gene Perturbation Signatures
Description: wt tgf ãx9f strain c57bl/6 lung fibroblasts rmtgf beta1 wild type pulmonary vs tlr4 ko pbs strain c57bl/6 lung fibroblasts / pulmonary (RummaGEO, )
Study: GSE178255
Link: https://rummageo.com/term-search?q=GSE178255
Set type: gene perturbation
Association: gene-gene perturbation associations by differential expression of genes across RNA-seq samples from NCBI GEO
Measurement: gene expression by RNA-seq

Decreased expression (1165):
AARSD1, ABAT, ABCA5, ABCC9, ABHD2, ABHD8, ABI3BP, ABITRAM, ABLIM1, ABTB3, ACADVL, ACAN, ACBD3, ACE, ACKR3, ACTA2, ACTG2, ACTL7A, ACTN1, ACTN4, ACTR1B, ACVR1, ADA, ADAM11, ADAM12,
ADAM23, ADAMTS10, ADAMTS2, ADAMTS6, ADAMTSL3, ADARB1, ADCY2, ADCY6, ADGRA1, ADGRA3, ADGRG1, ADGRG5, ADGRL1, ADK, ADRA1B, AEBP1, AFAP1, AFF1, AHRR, AJUBA, AK1, AK5, AKAP12, ALDH18A1, ALDH1A3,
ALG2, ALG5, ALKAL1, ALKBH5, AMIGO3, AMPD2, ANAPC4, ANGPT2, ANGPTL2, ANKRD10, ANKS6, ANO1, ANXA6, APBA3, APBB1, APBB2, ARF4, ARFGAP1, ARFGAP3, ARFIP2, ARHGAP28, ARHGEF19, ARHGEF25, ARHGEF40, ARL1,
ARMC9, ARMCX1, ARMCX2, ARMCX4, ARMH4, ASTN2, ATOH8, ATP10A, ATP2B4, ATP2C1, AVPR1A, AZIN2, B3GALNT2, B3GALT2, B3GNT5, B3GNT9, B4GALT2, BAALC, BCAT1, BCHE, BCL11A, BCL9, BCL9L, BDKRB1, BDNF,
BEAN1, BET1L, BGN, BHLHE22, BLTP3B, BMERB1, BMP1, BMP2, BMP5, BMPR1B, BOC, BOD1, BPGM, BRINP1, BRIX1, BRPF3, BRSK1, BTC, BTRC, BZW2, C11orf24, C12orf71, C12orf75, C1orf50, C1QTNF3,
C1QTNF5, CACFD1, CACHD1, CACNA1C, CACNB2, CACNG7, CACYBP, CAD, CALD1, CALHM5, CALU, CAMK2A, CARD10, CARM1, CARMIL1, CASKIN2, CAVIN4, CCDC112, CCDC127, CCDC137, CCDC157, CCDC8, CCK, CCN2, CCNO,
CCT3, CCT6A, CCT7, CD109, CD164, CD248, CDC16, CDC42EP5, CDH10, CDH11, CDH13, CDH22, CDH6, CDK11B, CDK7, CDO1, CDR2, CEMIP2, CEND1, CEP104, CERS3, CFAP36, CFDP1, CGREF1, CHN1,
CHRDL2, CHST1, CHSY1, CHSY3, CHUK, CILK1, CISH, CKAP4, CLASP1, CLCF1, CLEC11A, CLMP, CLPP, CLSTN2, CNKSR3, CNN1, CNN3, CNOT12, CNOT8, CNPY2, COG3, COL14A1, COL16A1, COL17A1, COL5A1,
COL5A3, COL6A1, COL6A3, COL7A1, COPA, COPB2, COPG1, COPS8, COPZ2, COQ8B, CORO2B, COXFA4, CPNE1, CPZ, CREB3L1, CREB3L2, CRISPLD2, CRLF1, CRYZ, CSPG4, CSRP1, CSRP2, CSTF3, CTBP2, CTHRC1,
CTNNA2, CTNNB1, CTTN, CUL7, CX3CL1, CXCL12, CXCL14, CXXC4, CYB5D1, DACT1, DAD1, DAPP1, DBH, DCP1A, DDIT4, DDX18, DDX27, DENR, DIPK1A, DLC1, DLK1, DLX6, DMD, DMPK, DNAJA4,
DNAJB2, DNAJB4, DNAJB9, DNAJC10, DNAJC25, DNAJC3, DNM1, DNM1L, DNPEP, DOCK6, DOK5, DOT1L, DPEP1, DPT, DSEL, DSTN, DTNB, DUSP10, DUSP4, DZIP1L, DZIP3, EBNA1BP2, ECHDC2, ECSCR, EDC4,
EDRF1, EEF1AKMT3, EEF1D, EEF2K, EFCAB7, EFEMP1, EFEMP2, EFNA1, EFNB2, EFR3B, EHD3, EIF2AK3, EIF2B4, EIF3D, EIF3G, EIF4A3, EIF4H, EIF5A, EIF5A2, ELK3, ELOA, ELP3, EMCN, EMID1, EMILIN1,
EML1, EMP2, ENO3, ENTPD7, ENY2, EPB41L1, EPHA3, EPHA4, EPHB2, EPHB6, EPHX2, ERCC6, ERLN, ERN1, ERP44, ESM1, ETS1, EVC2, EXOG, EXT1, FAM110C, FAM114A1, FAM114A2, FAM149A, FAM174B,
FANCD2OS, FARP2, FASTK, FAT4, FBL, FBLN1, FBLN5, FBXO17, FBXO32, FBXW2, FGF10, FGF12, FGF2, FGFR1, FGFRL1, FHAD1, FHIP2A, FHL1, FHL2, FKBP10, FKBP14, FKBP5, FKBP7, FKBP9, FLRT2,
FMN2, FMOD, FNDC10, FNDC4, FNTB, FOXC1, FOXF1, FOXF2, FOXL1, FOXP1, FOXQ1, FOXS1, FREM2, FRK, FRMD6, FRS2, FRZB, FST, FSTL3, FTSJ3, FURIN, FXR2, FXYD6, FYRD1, FZD8,
GALNT10, GALNT15, GALNT16, GALNT17, GALNT2, GARIN5B, GAS7, GATA2, GATA5, GBF1, GCNT4, GDF10, GEMIN5, GFPT1, GGCX, GHRL, GIGYF2, GJA1, GJA4, GJB2, GJB3, GJB4, GJB5, GJD3, GLDC,
GLDN, GLIS1, GLIS3, GLRX2, GMPPB, GNA11, GNAI1, GNB4, GNE, GNL1, GNL3, GNPNAT1, GOLGA2, GOLIM4, GOLM2, GOLT1B, GORAB, GORASP2, GPATCH4, GPC2, GPC3, GPR149, GPR153, GPR180, GPR37L1,
GPSM1, GPX3, GPX8, GRB10, GREM1, GREM2, GRIN2D, GRIN3A, GRSF1, GSTO1, GUCY1A1, GUCY1B1, GXYLT2, HARS1, HAS2, HBEGF, HBS1L, HCFC1R1, HDAC3, HDHD2, HDLBP, HELZ, HERPUD1, HEY1, HGF,
HHAT, HIC1, HIP1R, HMCN1, HMCN2, HMGA2, HMGXB3, HNRNPDL, HOXA2, HOXB2, HOXB7, HR, HSP90B1, HSPA13, HSPA2, HSPA4, HSPA5, HSPB1, HSPB6, HSPB7, HSPB8, HSPD1, HSPH1, HTR1B, HTRA3,
HYCC1, HYOU1, IBTK, IER3IP1, IFRD1, IFT122, IFT20, IFT54, IFT56, IFT80, IGDCC4, IGF2, IGFBP2, IGFBP4, IGLON5, IGSF10, IGSF9B, IKBIP, IKZF4, IL11, IL33R, ILF2, IMPDH2, INAVA, INHBA,
INSYN2B, INVS, IPO5, ISM1, ITGA1, ITGA2, ITGA5, ITGA8, ITGBL1, ITPRIP, IVNS1ABP, JAG1, JAM3, KALRN, KARS1, KCNE4, KCNH1, KCNK10, KCNMB1, KCNN1, KCTD11, KCTD8, KDELR2, KDELR3, KDM1A,
KIAA1614, KIAA1671, KIF26B, KIFC3, KIRREL3, KLF13, KLHDC10, KLHDC2, KLHL23, KLHL26, KLHL7, KLK8, L3HYPDH, L3MBTL3, LAMA5, LAMC3, LAP3, LAS1L, LEPR, LIFR, LIG3, LIMCH1, LMAN1, LMNA, LMO4,
LMO7, LONRF1, LOXL1, LPAR1, LPIN3, LRCH3, LRIG3, LRP8, LRRC32, LRRC4C, LRRC59, LRRN2, LTBP1, LTBP3, LTBP4, LYSMD3, LZTR1, MACO1, MACROH2A2, MAFF, MAGED1, MAGEH1, MAGOHB, MAK16, MAML1,
MANF, MAP3K20, MAP3K4, MAPK13, MARCHF5, MARCO, MARVELD1, MAST4, MAX, MBOAT2, MCAM, MCM6, MDFI, MDGA1, MDH2, MDK, MECOM, MED1, MED14, MED6, MEGF10, MEGF6, MEIS1, METTL6, MEX3A,
MEX3D, MFAP2, MFAP3L, MFGE8, MFHAS1, MFSD2A, MGP, MIA3, MICAL1, MICAL3, MICALL1, MIGA2, MIMS2, MIX23, MLEC, MMP14, MMP16, MMP17, MMP8, MNAT1, MOB4, MORC4, MORF4L2, MPP2, MPZL1,
MSANTD3, MSANTD4, MSRB3, MTFR1, MTMR4, MUSTN1, MXD4, MXRA7, MYH10, MYH11, MYL6, MYL9, MYLK, MYLK2, MYO10, MYO1D, MYRIP, NACA, NACAD, NAV2, NBEA, NBL1, NCALD, NCOR2, NCS1,
NDN, NDRG1, NDRG2, NDRG4, NDUFAF2, NDUFAF4, NEBL, NECTIN3, NEDD9, NELL2, NET1, NETO2, NEXN, NFATC1, NFATC4, NFXL1, NHS, NKTR, NMD3, NNAT, NNT, NOAZFP, NOC2L, NOL6, NOL9,
NOLC1, NOP56, NOP58, NOPCHAP1, NOTCH4, NOX4, NPM1, NPNT, NPTXR, NR2F2, NR4A2, NREP, NRG1, NRN1, NSG1, NSMF, NSUN2, NT5E, NTN1, NTN3, NUCLEOLIN, NUDCD2, NUP98, NXF1, NYAP1,
OAT, OAZ2, OBSL1, ODC1, OLFM2, ONECUT2, ORMDL3, OSBPL5, OSBPL6, OSTN, P3H1, P3H4, P4HA3, P4HB, PA2G4, PABPC4, PACSIN3, PAK1IP1, PAPPA2, PARD6B, PARD6G, PARM1, PARVA, PBX1, PCDH17,
PCDH18, PCDH7, PCDHGA11, PCDHGC3, PCNX4, PCOLCE, PCSK5, PCYT1B, PDAP1, PDE1A, PDE4D, PDE7A, PDGFC, PDGFRB, PDGFRL, PDIA3, PDIA4, PDIA6, PDRG1, PDXDC1, PDZRN3, PECR, PFDN4, PGAP4, PGF,
PHETA2, PHF14, PHRF1, PI4K2B, PICALM, PIGA, PIK3R2, PITRM1, PKIA, PLA2R1, PLAG1, PLAGL1, PLAUR, PLCD1, PLEKHA3, PLEKHA5, PLK5, PLOD3, PLPP5, PMEPA1, PMM1, PNN, PODN, POFUT2, POFUT3,
POLDIP2, POLM, POLR3D, POMGNT1, PPA1, PPA2, PPIB, PPIC, PPIL4, PPM1L, PPME1, PPP1R10, PPP1R12A, PPP1R15A, PPP1R1A, PPP2R5E, PRAF2, PRAG1, PRDM5, PRDM6, PREB, PRELP, PREX2, PRKAR1B, PRMT1,
PRMT3, PRPF6, PRR5, PRRC1, PRRC2B, PRRX2, PRSS38, PSMD6, PSMD7, PSME3IP1, PTBP1, PTBP2, PTGS1, PTGS2, PTK7, PTPRM, PUM3, PXDN, PXYLP1, PYCR1, PYCR2, QARS1, RAB12, RAB15, RAB23,
RAB27A, RAB30, RAB33B, RAB39B, RAB3A, RAB4A, RABGGTB, RABL6, RAD23B, RAD54L2, RAE1, RAMP3, RASA2, RASA3, RASL12, RBAK, RBFOX1, RBM10, RBM14, RBM15B, RBM17, RCBTB1, RCN3, RDH10, REPS1,
RET, RFXANK, RGMB, RGS17, RGS4, RGS5, RGS6, RHOU, RINT1, RMP64, RNF182, RNF217, ROBO1, ROBO2, ROR2, RORB, RPL7, RPN1, RRP1, RSRC2, RTKN, RUNX1, RUNX2, RUSC1, RUSF1,
RWDD4, S100B, SALL2, SAMD14, SAR1A, SARDH, SCP2, SCUBE1, SDE2, SDHAF1, SDK1, SDK2, SEC13, SEC16A, SEC16B, SEC22B, SEC23A, SEC23B, SEC24A, SEC24D, SEC31A, SEC61A1, SEC61B, SEC63, SELENOI,
SELENOK, SELENOM, SELENOS, SEMA3C, SEMA3F, SEMA5A, SEMA6A, SEMA6D, SEPTIN4, SEPTIN6, SEPTIN9, SERINC5, SERP1, SERPINE1, SERPINH1, SETD5, SFR1, SH3YL1, SHC3, SHISA3, SHISA6, SIAH2, SIDT2, SIRAL2, SKIC8,
SLC10A6, SLC10A7, SLC14A1, SLC25A15, SLC25A32, SLC26A1, SLC2A10, SLC30A5, SLC33A1, SLC35A2, SLC35E1, SLC39A13, SLC39A7, SLC43A1, SLC6A17, SLC6A9, SLC7A6, SLC7A6OS, SLC8A3, SLCO4A1, SMAD4, SMAD7, SMCO4, SMO, SMOC1,
SMOC2, SMTN, SNAI1, SNAI2, SNAPC1, SND1, SNED1, SNRPD3, SNU13, SOBP, SOD3, SORCS1, SOX4, SOX8, SPATS2L, SPCS1, SPCS2, SPECC1L, SPHK1, SPIRE1, SPNS2, SPSB1, SREK1, SRM, SRP19,
SRP68, SRP9, SRPRA, SRPRB, SRPX2, SRSF1, SS18, SSB, SSC5D, SSR1, SSR2, SSR3, SSTR2, ST6GALNAC3, ST7, ST8SIA2, STK38L, STT3A, STX19, STX5, STX6, SULT4A1, SUPT20H, SURF4, SWI5,
SYNPO2, SYT13, TAFA5, TAGLN2, TAPT1, TARDBP, TBC1D1, TBL2, TBX2, TBX3, TBX4, TBX5, TCAF1, TCF21, TCF3, TDRD3, TEAD2, TET1, TFG, TFPI, TGFB3, THAP2, THBS2, THBS3, THOC7,
THRA, THY1, TIA1, TIAM1, TIAM2, TIE1, TIMP1, TIMP2, TIMP3, TINAGL1, TIPRL, TJP2, TLCD2, TLL1, TLN2, TM4SF1, TMCC2, TMED3, TMED9, TMEFF1, TMEM190, TMEM214, TMEM248, TMEM263, TMEM35A,
TMEM39A, TMEM41A, TMEM47, TMEM59L, TMF1, TMOD2, TMSB10, TNC, TNFRSF11B, TNFRSF12A, TNRC18, TNS1, TOR1AIP2, TPM1, TPM2, TPM4, TPPP, TRIM28, TRIP6, TRMU, TRO, TSHZ1, TSLIG3A, TSPAN18, TSPAN2,
TSPAN6, TSPAN7, TSPAN9, TSPYL2, TTBK2, TTC39B, TTC39C, TTC9C, TUBA1C, TUBB2A, TUBB3, TULP3, TXLNA, TXNDC11, TXNDC5, TXNL1, UBA2, UBA5, UBE2J1, UBE2U, UBQLN1, UCK2, UNC50, UNC5B, UNC5C,
USO1, USP16, USP22, USP36, UST, VASH2, VASN, VBP1, VCAN, VCP, VEGFA, VEGFC, VEGFD, VKORC1, VWA1, WASF3, WDFY1, WDR45B, WDR46, WDR70, WDR75, WDR77, WFS1, WHRN, WNT10B,
WNT11, WNT5A, WWP2, WWTR1, XBP1, XPNPEP3, XRCC5, YEATS2, YIF1A, YIF1B, YKT6, YPEL2, YTHDF1, ZBTB38, ZBTB47, ZC3H14, ZC3H15, ZCCHC14, ZDHHC16, ZFAND5, ZFP57, ZFTA, ZKSCAN1, ZKSCAN4, ZMIZ1,
ZNF142, ZNF146, ZNF25, ZNF260, ZNF324, ZNF35, ZNF354C, ZNF436, ZNF451, ZNF48, ZNF503, ZNF521, ZNF532, ZNF804A, ZPR1
